TAB3
Homo sapiens, CM4AI KOLF21J CRISPRi Gene Perturbation Atlas, Harmonizome

Up-regulated genes (211):
ABCB11, ABRA, ACOT1, ACTR3C, ADAMDEC1, AGBL4, AIPL1, AKR1B10, AKR1C2, ALOXE3, ANGPTL6, ANKRD53, AQP10, ARGFX, ARHGAP36, ARHGEF18, ASF1B, AXDND1, AZGP1, BARHL2, BCL2A1, BRD1, BTNL8, C10orf67, C7orf57,
C8orf74, C9, CABP4, CATSPERD, CCN5, CCNA1, CD48, CD79A, CD96, CDH10, CDHR5, CELA1, CHRM3, CHRNG, CIITA, CIMIP2A, CLEC19A, CMTM2, CNGB3, CNTNAP4, COL6A1, COXFA4L3, CPA5, CR2, CSTA,
DDX53, DIRAS2, DLX3, DMRT1, DRICH1, DUSP13B, EBLN2, EFCAB9, EPSTI1, F2, FBXW12, FGF22, FGR, FHDC1, FZD1, G6PC1, GALNT15, GALP, GARIN1A, GCNT3, GDPD2, GIPC3, GJD3, GOLGA6C, GP5,
GPD1, GPR68, GRIFIN, GSC, GSDMC, GYPB, H2BC6, HAMP, HNF4A, HRG, HTD2, HTR4, IGFBP7, IL12RB1, IL16, IL32, IMPG2, IRX5, ITGA8, KHDC1L, KLHL33, KTI12, LCN9, LGALS14, LILRA4,
LIX1, LRR1, LRRC55, LRRN4CL, LTB, LYVE1, MAB21L3, MAS1, MCHR1, MEIG1, MKX, MMP20, MRPL36, MRPS30, MSX2, MUC1, MUCL3, MYCL, MYOZ2, MYPN, NAGK, NEUROD2, NHLRC1, NKX6-1, NLRP10,
NOBOX, NOG, NOX3, NR0B1, NR1D1, NRG4, OLIG1, OR10AG1, OR13A1, OR2AG2, OR51A7, OR52H1, P2RX7, PARP10, PDCD1LG2, PGBDF, PIK3R5, PLEKHS1, PLET1, PLP2, PNLIPRP1, PPHLN1, PRELP, PRF1, PRTN3,
PTGDR, PVRIG, PYHIN1, RASA3, RBM44, RGS20, RHEX, RNF112, RNF150, RSPH4A, SAMD5, SAMD9, SCN10A, SFXN4, SLC23A3, SLC36A3, SLC38A8, SLC39A9, SLC9A3, SOX21, SPATA22, SPMIP7, SPNS2, SPX, SSB,
SSMEM1, STARD6, STRA8, STT3B, SUN3, TADA2B, TBC1D21, TBX21, TBX6, TEKTIP1, TGFB3, TLR3, TMEM129, TMEM88, TMPRSS13, TOPAZ1, TRADD, TRPM8, TSACC, TSPAN19, TTBK1, TTLL13, TTLL2, TUBA3E, UNC93A,
UTS2, VCAN, VN1R1, VWA2, VWA3A, ZAN, ZBTB39, ZNF41, ZNF468, ZNF761, ZNF831
